# BRD-A24396574_celastrol_MCF10A_3_h_0.37_um

Organism: Homo sapiens
Source: Harmonizome dataset LINCS L1000 CMAP Signatures of Differentially Expressed Genes for Small Molecules
Set type: small molecule perturbation
Association: gene-small molecule associations by differential expression of gene following small molecule perturbation
Measurement: gene expression by L1000 assay

Increased expression (32):
1060P11.3, CA12, CD44, CDA, CHI3L1, DAXX, DCN, DNAJB1, E2F2, EFEMP1, ESR1, EVL, FCGBP, FGFR2, GABRE, GAL, GNG11, HMOX1, HSPA1A, HSPA6, HSPA8, IFITM1, IGHMBP2, MMP10, RBP4,
SELENOP, SPRR3, TM4SF1, TRPS1, UCHL1, VPS28, XIST

Decreased expression (31):
ALCAM, AMD1, ANKRD10, APOD, CCNE2, CD58, CDK19, CPA3, CSGALNACT1, DDX3Y, EIF1AY, FABP7, FAM13A, FOLH1, GNA15, H2BC8, MEF2C, MSMB, NUPR1, P4HA1, PLCB1, PPP3CA, PSPH, REEP1, S100P,
SELL, SERINC5, SPTSSA, TPSAB1, TPSB2, TSPAN8
